# CPC003 HA1E 24H-sb 415286-10.0

Organism: Homo sapiens
Source: Enrichr library LINCS L1000 Chem Pert
Set type: genes differentially expressed after treatment with a drug or compound
Resource: https://clue.io/

Up-regulated or higher (96):
- TAFAZZIN (tafazzin, phospholipid-lysophospholipid transacylase)
- MEAK7 (MTOR associated protein MEAK7)
- GINS2 (GINS complex subunit 2)
- PTMA (prothymosin alpha)
- ZNHIT2 (zinc finger HIT-type containing 2)
- CASKIN2 (CASK interacting protein 2)
- NPAS2 (neuronal PAS domain protein 2)
- CD44 (CD44 molecule (IN blood group))
- TG (thyroglobulin)
- ZNF10 (zinc finger protein 10)
- IL16 (interleukin 16)
- CD28 (CD28 molecule)
- AKR1A1 (aldo-keto reductase family 1 member A1)
- PRPF18 (pre-mRNA processing factor 18)
- ANKRD12 (ankyrin repeat domain 12)
- APOA1 (apolipoprotein A1)
- DOCK9 (dedicator of cytokinesis 9)
- NR4A2 (nuclear receptor subfamily 4 group A member 2)
- ARSD (arylsulfatase D)
- GABBR1 (gamma-aminobutyric acid type B receptor subunit 1)
- MOG (myelin oligodendrocyte glycoprotein)
- RNF19B (ring finger protein 19B)
- LETM1 (leucine zipper and EF-hand containing transmembrane protein 1)
- DNMT1 (DNA methyltransferase 1)
- XBP1 (X-box binding protein 1)
- ABCA5 (ATP binding cassette subfamily A member 5)
- CLEC7A (C-type lectin domain containing 7A)
- BRD3OS (BRD3 opposite strand)
- PHC1 (polyhomeotic homolog 1)
- GUF1 (GTP binding elongation factor GUF1)
- NUBP2 (NUBP iron-sulfur cluster assembly factor 2, cytosolic)
- NRIP3 (nuclear receptor interacting protein 3)
- FZR1 (fizzy and cell division cycle 20 related 1)
- ZNHIT6 (zinc finger HIT-type containing 6)
- P2RY13 (purinergic receptor P2Y13)
- IL22RA1 (interleukin 22 receptor subunit alpha 1)
- AKAP13 (A-kinase anchoring protein 13)
- GATA1 (GATA binding protein 1)
- ABCA6 (ATP binding cassette subfamily A member 6)
- EPS8 (EGFR pathway substrate 8, signaling adaptor)
- MAP7 (microtubule associated protein 7)
- DTNA (dystrobrevin alpha)
- NRP1 (neuropilin 1)
- TAF6 (TATA-box binding protein associated factor 6)
- RPAIN (RPA interacting protein)
- MCTP1 (multiple C2 and transmembrane domain containing 1)
- CD81 (CD81 molecule)
- DCAF11 (DDB1 and CUL4 associated factor 11)
- USP1 (ubiquitin specific peptidase 1)
- NPBWR2 (neuropeptides B and W receptor 2)
- CYP2E1 (cytochrome P450 family 2 subfamily E member 1)
- ZNF787 (zinc finger protein 787)
- GM2A (ganglioside GM2 activator)
- CDKL3 (cyclin dependent kinase like 3)
- IFT122 (intraflagellar transport 122)
- EHD1 (EH domain containing 1)
- ETF1 (eukaryotic translation termination factor 1)
- ZNF79 (zinc finger protein 79)
- ADAP1 (ArfGAP with dual PH domains 1)
- BEX4 (brain expressed X-linked 4)
- ZNHIT3 (zinc finger HIT-type containing 3)
- YME1L1 (YME1 like 1 ATPase)
- TAPBPL (TAP binding protein like)
- MAP1LC3B (microtubule associated protein 1 light chain 3 beta)
- HADHA (hydroxyacyl-CoA dehydrogenase trifunctional multienzyme complex subunit alpha)
- ARPC2 (actin related protein 2/3 complex subunit 2)
- YRDC (yrdC N6-threonylcarbamoyltransferase domain containing)
- ABHD6 (abhydrolase domain containing 6, acylglycerol lipase)
- ATP5MG (ATP synthase membrane subunit g)
- XK (X-linked Kx blood group antigen, Kell and VPS13A binding protein)
- HFE (homeostatic iron regulator)
- PNMA2 (PNMA family member 2)
- HBB (hemoglobin subunit beta)
- LILRA2 (leukocyte immunoglobulin like receptor A2)
- EIF5A (eukaryotic translation initiation factor 5A)
- ARHGAP33 (Rho GTPase activating protein 33)
- HNRNPDL (heterogeneous nuclear ribonucleoprotein D like)
- HTRA1 (HtrA serine peptidase 1)
- PLXNB2 (plexin B2)
- ZNF783 (zinc finger protein 783)
- DCAF6 (DDB1 and CUL4 associated factor 6)
- ITGBL1 (integrin subunit beta like 1)
- ARHGAP32 (Rho GTPase activating protein 32)
- PRKCH (protein kinase C eta)
- MDN1 (midasin AAA ATPase 1)
- IPO7 (importin 7)
- EP300 (EP300 lysine acetyltransferase)
- BTF3P11 (basic transcription factor 3 pseudogene 11)
- JMJD7 (jumonji domain containing 7)
- CDX1 (caudal type homeobox 1)
- MPZL1 (myelin protein zero like 1)
- RBKS (ribokinase)
- ITGB4 (integrin subunit beta 4)
- ANK1 (ankyrin 1)
- CD24 (CD24 molecule)
- LGR4 (leucine rich repeat containing G protein-coupled receptor 4)

Down-regulated or lower (65):
- ADGRB1 (adhesion G protein-coupled receptor B1)
- APOC1 (apolipoprotein C1)
- ARHGAP28 (Rho GTPase activating protein 28)
- ARHGAP35 (Rho GTPase activating protein 35)
- ASGR2 (asialoglycoprotein receptor 2)
- ATP2B2 (ATPase plasma membrane Ca2+ transporting 2)
- ATP2C1 (ATPase secretory pathway Ca2+ transporting 1)
- BAHD1 (bromo adjacent homology domain containing 1)
- BCLAF1 (BCL2 associated transcription factor 1)
- BMP7 (bone morphogenetic protein 7)
- BRD4 (bromodomain containing 4)
- C6orf47 (chromosome 6 open reading frame 47)
- CA12 (carbonic anhydrase 12)
- CACNB1 (calcium voltage-gated channel auxiliary subunit beta 1)
- CASP6 (caspase 6)
- CD7 (CD7 molecule)
- CHRDL1 (chordin like 1)
- COPZ2 (coat protein complex I subunit zeta 2)
- CPSF7 (cleavage and polyadenylation specific factor 7)
- CR2 (complement C3d receptor 2)
- CRNN (cornulin)
- CUL4A (cullin 4A)
- CYP2A7 (cytochrome P450 family 2 subfamily A member 7)
- CYP3A43 (cytochrome P450 family 3 subfamily A member 43)
- CYP51A1 (cytochrome P450 family 51 subfamily A member 1)
- DNAH3 (dynein axonemal heavy chain 3)
- DNAH9 (dynein axonemal heavy chain 9)
- DPT (dermatopontin)
- DSG2 (desmoglein 2)
- ELK1 (ETS transcription factor ELK1)
- FGFR2 (fibroblast growth factor receptor 2)
- GATA4 (GATA binding protein 4)
- GNAI2 (G protein subunit alpha i2)
- GNB5 (G protein subunit beta 5)
- GOSR2 (golgi SNAP receptor complex member 2)
- GTF2E2 (general transcription factor IIE subunit 2)
- INF2 (inverted formin 2)
- ING1 (inhibitor of growth family member 1)
- KLHL21 (kelch like family member 21)
- LSM14A (LSM14A mRNA processing body assembly factor)
- MELK (maternal embryonic leucine zipper kinase)
- NAXD (NAD(P)HX dehydratase)
- NEUROG3 (neurogenin 3)
- NQO2 (N-ribosyldihydronicotinamide:quinone dehydrogenase 2)
- PLSCR4 (phospholipid scramblase 4)
- PLXDC1 (plexin domain containing 1)
- PLXNA1 (plexin A1)
- PODXL (podocalyxin like)
- POLR3F (RNA polymerase III subunit F)
- RETREG2 (reticulophagy regulator family member 2)
- RFX1 (regulatory factor X1)
- RPL18 (ribosomal protein L18)
- SLC14A2 (solute carrier family 14 member 2)
- SLC22A1 (solute carrier family 22 member 1)
- SLC29A1 (solute carrier family 29 member 1 (Augustine blood group))
- SLC38A7 (solute carrier family 38 member 7)
- SLC39A4 (solute carrier family 39 member 4)
- SLC3A2 (solute carrier family 3 member 2)
- SMIM8 (small integral membrane protein 8)
- SNAPC3 (small nuclear RNA activating complex polypeptide 3)
- SPPL2B (signal peptide peptidase like 2B)
- SRGN (serglycin)
- SRPK3 (SRSF protein kinase 3)
- SSTR3 (somatostatin receptor 3)
- TNFSF13 (TNF superfamily member 13)
